GSE115542 2 V 0 DIGOXIN HUMAN
Homo sapiens, Enrichr library RummaGEO DrugPerturbations 2025

Study: GSE115542
Set type: genes differentially expressed after treatment with a drug or compound
Resource: https://rummageo.com/

Up-regulated or higher (829):
ABCC5, ACAA2, ACADVL, ACBD3, ACBD6, ADAMTS8, ADAR, ADCY8, ADCYAP1, ADGRF4, ADRA2C, AFF2, AFF4, AGO2, AGPAT1, AGPAT5, AGRN, AIDA, AKT3, ALCAM, ALK, AMIGO2, ANKRD30B, ANKS6, ANXA5,
ANXA6, AOX1, AP3S1, APCDD1L, APLNR, APLP2, ARAP1, ARF1, ARF4, ARF5, ARFGEF1, ARHGAP22, ARHGAP39, ARHGEF2, ARID1B, ARL6, ARMH4, ARPC5, ARPP21, ASAP1, ATF6, ATF6B, ATOH7, ATP10A, ATP6V1B2,
AUTS2, AZIN1, B2M, B4GALT6, BAG6, BCL11B, BCL6, BCL9L, BNIP3, BNIP3L, BOP1, BPNT2, BRD2, BTN3A3, C1orf198, C21orf91, C6orf62, C6orf89, CA4, CABP7, CACNA1G, CACYBP, CADM3, CALB1, CALM2,
CAPN2, CASP7, CAV1, CBFA2T2, CBLN1, CCAR2, CCDC144A, CCDC181, CCDC191, CCDC60, CCDC85A, CCDC88C, CCNC, CCNG1, CCNI, CCR2, CCT3, CCT4, CCT5, CD164, CD200R1, CD24, CD63, CD99, CDC40,
CDC73, CDCA2, CDH2, CDHR1, CDKAL1, CDKN1C, CEP170, CEPT1, CER1, CES1, CFAP144, CFAP263, CFAP45, CFAP46, CFAP57, CFHR3, CHD3, CHD7, CHGA, CHMP7, CHODL, CHRM3, CHRNA1, CHRNA4, CHST1,
CLDND1, CLSTN1, CLVS1, CNOT7, CNPY3, CNRIP1, CNTFR, COBL, COL19A1, COPA, COPB2, COPG1, CORO7-PAM16, CPNE3, CRABP2, CREG1, CRIP2, CRIP3, CSNK2B, CSPP1, CST3, CTNNA1, CTSB, CXCR4, CYP2J2,
CYP39A1, CYRIB, DALRD3, DBN1, DCAF13, DCAF6, DCAF8, DCN, DCTN4, DDAH2, DDX39B, DDX3Y, DDX42, DECR1, DENND1A, DENND3, DENND6B, DEPTOR, DESI2, DGAT1, DIRAS2, DIRAS3, DISC1, DMD, DPAGT1,
DPY19L4, DPYSL2, DSCAML1, DSG2, DSPP, DST, DUSP10, DYNC2LI1, EBF1, EEF1A1, EEF1D, EFHC1, EGFL7, EGLN1, EHD1, EHMT2, EIF3A, EIF3D, EIF3E, ELAVL2, ELF5, ELFN1, ELK4, ELOVL2, ELP2,
ELP3, EMB, EMX1, ENAH, ENPP5, ENY2, EPHB6, EPRS1, ERC2, ERN1, ERVV-2, ETNPPL, EVC, EVC2, EXOC2, EXOC5, EXOSC4, EXTL3, EYA2, EZR, F8A2, F8A3, FAM124A, FAM89A, FAM8A1,
FASN, FBN2, FBXL4, FBXL6, FBXO25, FBXO28, FGF11, FHIP2B, FIGN, FLCN, FLNA, FNBP1L, FNDC5, FOXO3, FOXO6, FOXP4, FST, FZD7, FZD9, GAA, GABARAP, GABARAPL1, GABRA5, GALNT2, GALNTL6,
GANAB, GAS7, GBA1, GCLC, GDI2, GEMIN4, GGH, GLYCTK, GMNC, GNA13, GNAI1, GNB2, GNB4, GNPAT, GOLGA3, GOLGA7, GPR153, GPR158, GPR15LG, GPR176, GPRC5B, GPX3, GRAMD1B, GRIA3, GRIN2B,
GRINA, GRM7, GRN, GSR, GSTM2, GULP1, H1-10, H2AC6, H3Y1, HADHB, HBA2, HDAC11, HDAC2, HDAC5, HDGF, HEATR6, HENMT1, HEXD, HEY1, HGSNAT, HLA-A, HM13, HMBOX1, HNRNPA1, HNRNPCL1,
HOOK3, HORMAD1, HOXB9, HOXC10, HOXC5, HOXC8, HSF1, HSP90AB1, HSP90B1, HSPA5, HSPA9, HSPB1, HTR1A, HYCC1, HYOU1, IER5, IFT140, IL17RD, IL6ST, IMPA1, IMPDH2, IMPG2, IQGAP1, IRAK1BP1, ISLR2,
JADE2, JDP2, JMJD6, JMY, JPH3, KAT6A, KCNC4, KCNH6, KCNJ5, KCNJ8, KCNMA1, KCNN4, KCNQ3, KCTD3, KDM1B, KDM5B, KDM6B, KERA, KIAA0753, KIAA1671, KIF21B, KIFAP3, KIFC2, KITLG, KLF2,
KLHL13, KTN1, L1CAM, L1TD1, LAPTM4A, LAPTM4B, LATS1, LDHA, LDHD, LEFTY2, LEPROTL1, LGALS3BP, LHX2, LHX9, LIMD2, LIN9, LIX1L, LLGL2, LMAN1, LMNTD1, LOC102724428, LONP1, LPGAT1, LRATD1, LRATD2,
LRP1B, LRRC14, LRRC24, LRRC3, LRRN1, LRRTM2, LSAMP, LTBP4, LYPLA1, MAF1, MAGEA12, MAGEA3, MAK16, MANF, MAP3K4, MAPK15, MBD3L2, MBNL1, MCC, MCF2L2, MCM4, MDM4, MEF2D, MESP2, MIA3,
MKLN1, MLEC, MLLT3, MMP1, MMP16, MOGAT1, MPND, MROH1, MRPL13, MRPL24, MRPS35, MSTO1, MT1E, MTARC1, MTDH, MTFR1, MTREX, MUC19, MXI1, MXRA8, MYBBP1A, MYC, MYCBP2, MYO10, MYO15B,
MYO6, MYOD1, NAA30, NAA38, NANOS1, NAP1L1, NAP1L2, NCOA3, NCOA7, NCSTN, NDRG1, NDUFB9, NEDD4L, NEFL, NEFM, NEIL2, NELL2, NEO1, NFATC1, NFKBIZ, NFYA, NGEF, NIBAN2, NKX3-2, NLGN2,
NMNAT2, NPRL3, NPTX1, NPY1R, NR2F1, NRBP2, NRG1, NSD3, NTN5, NTS, NUDC, NUDT3, NUMA1, NUP93, NUS1, OLFM2, OLFM3, OPTN, OR2L3, OR8D1, OSBP, OTX1, P4HB, PABPC1, PABPC5,
PAPPA2, PAPSS1, PARP1, PBX1, PCDH9, PCDHA4, PCK2, PCLO, PCM1, PDCD4, PDE1A, PDE2A, PDIA6, PDXK, PELP1, PENK, PER1, PEX19, PEX5L, PFKL, PFN1, PGM3, PHF1, PHF23, PICALM,
PID1, PIK3R1, PITPNC1, PITRM1, PKIA, PLCL2, PLEC, PLEKHG4, PLOD2, PLPBP, PLPP5, PLPP6, PLXDC2, PLXNA3, PM20D2, PMEL, PNISR, PNKD, PNRC1, POLG2, POLR1D, POLR2A, POLR3D, PPIB, PPIC,
PPP1R12B, PPP1R15B, PPP1R16A, PPP1R2B, PPP2CB, PPP2R2A, PRAG1, PRAME, PRAMEF1, PRAMEF14, PRAMEF26, PRDX1, PREX1, PRG2, PRPH2, PRPSAP2, PRR20G, PRRC2A, PRRC2C, PRTG, PSMB5, PSMB8, PSMD14, PSTPIP2, PTDSS1,
PTGS2, PTK2, PTK2B, PTP4A1, PTPN13, PTPN2, PTPRD, PTPRF, PTPRN, PTPRU, PWP2, PXDN, PYCR2, QKI, QPCT, RAB11FIP5, RAB2A, RAB3C, RABGAP1L, RAD21, RAD54L2, RAP1GAP, RASGEF1B, RB1CC1, RBBP5,
RBIS, RBM24, RCOR2, RD3, REEP4, RELA, REPS1, RGS16, RGS4, RIMS2, RIMS3, RIOK1, RIPK1, RIPPLY1, RNASEH1, RNF122, RNF182, RNF19A, RNF2, RNF213, RNFT1, RO60, RPL11, RPL12, RPL15,
RPL17-C18orf32, RPL21, RPL26, RPL28, RPL30, RPL32, RPL35A, RPL37, RPL41, RPL7L1, RPL9, RPLP1, RPP21, RPS10, RPS13, RPS17, RPS23, RPS24, RPS25, RPS27, RPS28, RPS5, RPS6, RPS6KC1, RPSA,
RRAGD, RRP12, RRP15, RSL24D1, RSPO3, RTN4RL2, RUFY1, RUNDC3A, SAMD9, SARAF, SCAMP1, SCAMP3, SCRIB, SDC2, SDCBP, SDCCAG8, SDHC, SDK2, SEC14L2, SEC31A, SEC63, SEMA4F, SEMA6D, SERINC1, SERP1,
SEZ6L2, SFRP1, SFTPA2, SH3BGRL3, SH3BP5, SHISA6, SIPA1, SIPA1L2, SIX3, SLC12A3, SLC17A5, SLC1A7, SLC25A27, SLC25A37, SLC26A11, SLC30A1, SLC38A5, SLC38A9, SLC43A3, SLC4A2, SLC52A2, SLC6A5, SLC75A1, SLCO1A2, SLIT2,
SLTM, SMAD2, SMAD4, SMAD9, SMARCD3, SMG7, SMYD3, SNAP25, SNAP47, SND1, SNX3, SOAT1, SOD1, SORBS2, SOX4, SOX6, SPATC1, SPATS2L, SPON2, SPRYD3, SQLE, SREBF1, SRL, SRP9, SSBP3,
SSTR2, SSX1, SSX3, STAT3, STMN2, STT3A, STX6, SUCLG2, SUCO, SYK, SYNCRIP, SYNGR2, SYT1, SYT12, SYT13, SYT4, TAB2, TAF11L11, TAGLN2, TATDN1, TBC1D23, TBC1D9B, TBKBP1, TCEA1, TCEA3,
TCP1, TDRD7, TDRP, TEAD1, TEC, TEK, TFAP2C, TFB2M, TGFB1, TGFB3, THBS1, THBS4, THOC7, THSD7B, TIMP2, TIPRL, TIRAP, TLN1, TM2D2, TMCO1, TMEM123, TMEM14B, TMEM200A, TMEM63B, TMEM67,
TMF1, TNKS, TNN, TNPO1, TOM1L2, TOR3A, TP53BP2, TP53INP1, TPD52, TPM3, TPMT, TRADD, TRAM1, TRIM27, TRIM43B, TRIM49, TRIM49B, TRIM51, TRIM51G, TRIM58, TRIM64B, TRIP10, TRMT1L, TRMT9B, TRNP1,
TSPYL5, TTR, TUBB4A, TWIST1, TXNL4A, TYRP1, UAP1, UBB, UBE2J1, UBE2L6, UBE2V2, UBQLN4, UBR5, UBXN7, UGT3A2, UQCRB, USF1, USH2A, USP43, UTP18, UTP25, VANGL2, VASH1, VDAC3, VEGFA,
VIRMA, VPS28, WASF1, WDR13, WDR26, WDTC1, WFIKKN2, WWP1, XPO4, XPO5, XPO7, XYLT2, YES1, YIF1A, YTHDF3, YY1AP1, ZBTB10, ZBTB18, ZDHHC20, ZFAND3, ZFP41, ZFPM2, ZNF217, ZNF395, ZNF407,
ZNF488, ZNF496, ZNF775, ZSWIM8

Down-regulated or lower (7):
- CACNA2D1 (calcium voltage-gated channel auxiliary subunit alpha2delta 1)
- HMX1 (H6 family homeobox 1)
- SPATA31H1 (SPATA31 subfamily H member 1)
- TOMM20 (translocase of outer mitochondrial membrane 20)
- TPSG1 (tryptase gamma 1)
- TUBA1A (tubulin alpha 1a)
- UHRF1 (ubiquitin like with PHD and ring finger domains 1)
